# Panobinostat_NCI-H1792

Organism: Homo sapiens
Source: Harmonizome dataset Tahoe Therapeutics Tahoe 100M Perturbation Atlas
Set type: drug perturbation
Association: gene-drug perturbation associations by differential expression of gene following drug perturbation
Measurement: gene expression by RNA-seq

Panobinostat perturbation in NCI-H1792 cell line (Tahoe Therapeutics)

Increased expression (100):
EXT1, MYH9, ABTB2, ZSWIM6, SYT1, ARHGAP26, GMDS, TXNRD1, NEDD4L, ITPR1, MAD1L1, SUN1, EXOC6B, TYW1B, ASPH, MYO10, AKAP13, PTPN1, RSU1, GPHN, PALM2AKAP2, PRKCA, HYCC1, ERBB4, ARL15,
VCL, SMYD3, GLS2, LRPPRC, UBE2E2, APLP2, FRMD5, PRKDC, DOCK4, TPST1, TAOK3, SLIT2, DNAJC1, RALY, APP, CAMTA1, HNRNPA1, MCTP1, AUTS2, WDPCP, TUSC3, DNM3, ENAH, RABGAP1L, RERE,
YWHAG, CNOT12, TBC1D8, GALNT10, STK4, SPAG9, CRIM1, MIPOL1, AFG2A, SPIDR, FARP2, CACNA2D3, POLA1, INPP4A, HSPA8, PLEC, NR6A1, PCNX2, SFTPA2, GRIK5, ALCAM, R3HDM1, CEP128, RANBP17, CORO1C,
TNPO1, TENM1, ELOVL5, ACTN4, CMIP, ATP2B4, FAM107B, PACSIN2, PRIM2, SERTAD2, FBXW7, SND1, UBR4, SHB, SPTAN1, CTIF, NEDD4, HIP1, MAPRE2, HERC1, MRTFA, GNA12, MARS1, MICAL2, HDAC4

Decreased expression (100):
NAMPT, FNDC3B, GAPDH, PDE4D, HSP90B1, AKAP12, RBM39, RBMS3, CD55, IGFBP3, LOX, GRB10, GOLGA4, USP34, RICTOR, GPRC5A, ABCA1, HSPA5, KDM2A, TFPI, FTH1, CXCL8, NDRG1, ERO1A, VIM,
ZEB2, TMSB10, OSMR, NRP1, PTPN12, CDCP1, P4HB, RAB1A, SERPINE1, GPC6, ZNF292, RBPJ, PRELID2, CNOT2, PCBP2, FTL, MAGI2, PARP8, GBE1, RUNX2, FBXL13, EFNA5, PITPNC1, LMAN1, TAS2R14,
KMT2E, SIPA1L1, ITCH, MEF2A, EDIL3, EIF1, PDIA3, ELL2, ZMYND8, FAM13A, CAMK1D, SRGAP1, NPC1, NFAT5, HIF1A, KYNU, AKAP9, STRN3, DOCK5, CDH13, RPLP1, RAP1B, PHLDA1, MAP3K2, COPA,
PTPRR, DLG1, RAI14, LRRFIP1, SOD2, PAPPA, NR3C1, BASP1, JMJD1C, RAB27B, SEC23A, SNX9, HMGA2, CALR, NF1, UBR5, DPYSL3, MT2A, PTMA, DSCAM, HAS2, ARHGAP5, CD109, STAT1, CANX
